LJP006 HME1 24H-radicicol-0.12
Homo sapiens, Enrichr library LINCS L1000 Chem Pert

Set type: genes differentially expressed after treatment with a drug or compound
Resource: https://clue.io/

Up-regulated or higher (111):
- ABAT (4-aminobutyrate aminotransferase)
- ABCG2 (ATP binding cassette subfamily G member 2 (JR blood group))
- ABHD4 (abhydrolase domain containing 4, N-acyl phospholipase B)
- ACTA2 (actin alpha 2, smooth muscle)
- ACTC1 (actin alpha cardiac muscle 1)
- ACTG2 (actin gamma 2, smooth muscle)
- ACTN1 (actinin alpha 1)
- ADCY9 (adenylate cyclase 9)
- AMIGO2 (adhesion molecule with Ig like domain 2)
- ANXA4 (annexin A4)
- APOD (apolipoprotein D)
- ARID5B (AT-rich interaction domain 5B)
- BEX1 (brain expressed X-linked 1)
- BRD4 (bromodomain containing 4)
- C6orf62 (chromosome 6 open reading frame 62)
- CCN2 (cellular communication network factor 2)
- CDH3 (cadherin 3)
- CFTR (CF transmembrane conductance regulator)
- CLEC3B (C-type lectin domain family 3 member B)
- CLU (clusterin)
- CNN1 (calponin 1)
- COL1A1 (collagen type I alpha 1 chain)
- COL3A1 (collagen type III alpha 1 chain)
- CORO1B (coronin 1B)
- CRIM1 (cysteine rich transmembrane BMP regulator 1)
- DCN (decorin)
- DEPTOR (DEP domain containing MTOR interacting protein)
- DES (desmin)
- DKK3 (dickkopf Wnt signaling pathway inhibitor 3)
- EFEMP1 (EGF-like fibulin extracellular matrix protein 1)
- EGFR (epidermal growth factor receptor)
- FAM13B (family with sequence similarity 13 member B)
- FAT1 (FAT atypical cadherin 1)
- FBLN1 (fibulin 1)
- FCGBP (Fc gamma binding protein)
- FGFR2 (fibroblast growth factor receptor 2)
- FHL1 (four and a half LIM domains 1)
- FILIP1L (filamin A interacting protein 1 like)
- FNBP1 (formin binding protein 1)
- FOXF2 (forkhead box F2)
- GAS6 (growth arrest specific 6)
- GATA6 (GATA binding protein 6)
- GLS (glutaminase)
- GNPTAB (N-acetylglucosamine-1-phosphate transferase subunits alpha and beta)
- GPM6A (glycoprotein M6A)
- GRN (granulin precursor)
- GSN (gelsolin)
- HEG1 (heart development protein with EGF like domains 1)
- HEPH (hephaestin)
- HLA-E (major histocompatibility complex, class I, E)
- HSPA1A (heat shock protein family A (Hsp70) member 1A)
- HSPA4L (heat shock protein family A (Hsp70) member 4 like)
- HSPB1 (heat shock protein family B (small) member 1)
- HSPB8 (heat shock protein family B (small) member 8)
- ID3 (inhibitor of DNA binding 3)
- IFITM1 (interferon induced transmembrane protein 1)
- IGFBP3 (insulin like growth factor binding protein 3)
- INAVA (innate immunity activator)
- ISG15 (ISG15 ubiquitin like modifier)
- JAM3 (junctional adhesion molecule 3)
- LBH (LBH regulator of Wnt signaling pathway)
- LEF1 (lymphoid enhancer binding factor 1)
- LGALS3BP (galectin 3 binding protein)
- LY75 (lymphocyte antigen 75)
- MAGED2 (MAGE family member D2)
- MATN2 (matrilin 2)
- MEIS2 (Meis homeobox 2)
- MGP (matrix Gla protein)
- MSMB (microseminoprotein beta)
- MSRA (methionine sulfoxide reductase A)
- MYL9 (myosin light chain 9)
- MYLK (myosin light chain kinase)
- NBPF10 (NBPF member 10)
- NFASC (neurofascin)
- NLGN4X (neuroligin 4 X-linked)
- NUPR1 (nuclear protein 1, transcriptional regulator)
- PCBD1 (pterin-4 alpha-carbinolamine dehydratase 1)
- PDCD4 (programmed cell death 4)
- PENK (proenkephalin)
- PIP (prolactin induced protein)
- PKP2 (plakophilin 2)
- PLA2G2A (phospholipase A2 group IIA)
- PLCB4 (phospholipase C beta 4)
- PROM1 (prominin 1)
- PRUNE2 (prune homolog 2 with BCH domain)
- PTGER4 (prostaglandin E receptor 4)
- QPRT (quinolinate phosphoribosyltransferase)
- RASSF2 (Ras association domain family member 2)
- RCN1 (reticulocalbin 1)
- RND3 (Rho family GTPase 3)
- RNF44 (ring finger protein 44)
- RPL31 (ribosomal protein L31)
- SAT1 (spermidine/spermine N1-acetyltransferase 1)
- SEMA3C (semaphorin 3C)
- SERINC5 (serine incorporator 5)
- SH3BGRL (SH3 domain binding glutamate rich protein like)
- SH3YL1 (SH3 and SYLF domain containing 1)
- SPATA20 (spermatogenesis associated 20)
- SULT1A1 (sulfotransferase family 1A member 1)
- TAGLN (transgelin)
- TNFAIP2 (TNF alpha induced protein 2)
- TP53 (tumor protein p53)
- TPM1 (tropomyosin 1)
- TPM2 (tropomyosin 2)
- TRAF5 (TNF receptor associated factor 5)
- TUFT1 (tuftelin 1)
- UBA7 (ubiquitin like modifier activating enzyme 7)
- VCL (vinculin)
- VPS13C (vacuolar protein sorting 13 homolog C)
- VPS28 (VPS28 subunit of ESCRT-I)
- ZKSCAN1 (zinc finger with KRAB and SCAN domains 1)

Down-regulated or lower (101):
AKAP12 ALDH1A3 AMDHD2 APOBEC3B AREG ASF1B ASPH BDH1 CCNA2 CCNE1 CCNF CD55 CD59 CDC45 CDK1 CDKN3 CENPE CENPU CHL1 CLEC2B COPS7A COX17 CPA3 CXCL8 DCK
DTL EBP EMG1 EMP1 EZH2 F5 FABP5 FEN1 FKBP11 FOSL1 FOXM1 GGCT GGH GINS1 GINS2 GNG11 GYPC H1-0 H4C3 HGF HMMR IFRD2 IGHD IGL LIG1
MAFB MAP4K4 MCM2 MCM4 MCM5 MCM6 MELK MET MMD MMP1 MTHFD1 NET1 NFIL3 NNMT PCLAF PDE4B PHLDA1 PITPNC1 PLK1 PLS1 POLE2 PRIM1 RFC3 RFC4 RGS1
RGS2 RNASEH2A RPA3 RRM2 SCEL SDF2L1 SLC20A1 SPP1 SRGN STC1 STEAP1 STMN1 SUV39H1 TACC3 TFPI2 TNC TNFAIP6 TOP1 TPX2 TSC22D3 UAP1 UBE2E3 UBE2S XYLT1 ZBTB16
ZWINT
